Organism: Homo sapiens
Source: Enrichr library LINCS L1000 Chem Pert
Set type: genes differentially expressed after treatment with a drug or compound
Resource: https://clue.io/

Up-regulated or higher (29):
- CDKN2A (cyclin dependent kinase inhibitor 2A)
- GPAA1 (glycosylphosphatidylinositol anchor attachment 1)
- NRG1 (neuregulin 1)
- CA5BP1 (carbonic anhydrase 5B pseudogene 1)
- HAVCR1 (hepatitis A virus cellular receptor 1)
- C5 (complement C5)
- AKAP13 (A-kinase anchoring protein 13)
- C1QA (complement C1q A chain)
- AMPD2 (adenosine monophosphate deaminase 2)
- DSG2 (desmoglein 2)
- P4HTM (prolyl 4-hydroxylase, transmembrane)
- ANKRA2 (ankyrin repeat family A member 2)
- ATG12 (autophagy related 12)
- CA12 (carbonic anhydrase 12)
- BMP3 (bone morphogenetic protein 3)
- ATN1 (atrophin 1)
- CNDP2 (carnosine dipeptidase 2)
- CRB1 (crumbs cell polarity complex component 1)
- CAPN9 (calpain 9)
- ADRA2C (adrenoceptor alpha 2C)
- AMZ2 (archaelysin family metallopeptidase 2)
- DOCK9 (dedicator of cytokinesis 9)
- C1QB (complement C1q B chain)
- ABHD2 (abhydrolase domain containing 2, acylglycerol lipase)
- ANGPT2 (angiopoietin 2)
- AMPD1 (adenosine monophosphate deaminase 1)
- ACHE (acetylcholinesterase (Yt blood group))
- KNG1 (kininogen 1)
- GTSE1 (G2 and S-phase expressed 1)

Down-regulated or lower (18):
- APBA1 (amyloid beta precursor protein binding family A member 1)
- BAX (BCL2 associated X, apoptosis regulator)
- CASP6 (caspase 6)
- COG7 (component of oligomeric golgi complex 7)
- DMWD (DM1 locus, WD repeat containing)
- EPOR (erythropoietin receptor)
- ERG (ETS transcription factor ERG)
- FMO2 (flavin containing dimethylaniline monoxygenase 2)
- IL1B (interleukin 1 beta)
- KCNS1 (potassium voltage-gated channel modifier subfamily S member 1)
- NRAS (NRAS proto-oncogene, GTPase)
- RAB11B (RAB11B, member RAS oncogene family)
- RAB27A (RAB27A, member RAS oncogene family)
- SLC14A2 (solute carrier family 14 member 2)
- SLC25A46 (solute carrier family 25 member 46)
- TRIB1 (tribbles pseudokinase 1)
- ZNF83 (zinc finger protein 83)
- ZSCAN2 (zinc finger and SCAN domain containing 2)

Set: CPC008 VCAP 6H-BRD-K77547509-10.0
